Organism: Homo sapiens
Source: Harmonizome dataset Carcinogenome Chemical Perturbation Carcinogenicity Signatures
Set type: small molecule perturbation
Association: gene-small molecule perturbation associations by differential expression of gene following small molecule perturbation
Measurement: gene expression by L1000 assay

Increased expression (1000):
WIF1, COMP, WDR7, MAMLD1, TIMP2, ARID5B, FGFR4, CXCL2, GET1, CIAO3, ABCB6, COL11A1, GHR, TERT, UBQLN2, PDIA5, CTSD, CADM1, H2BC21, GPRC5D, EGF, SMIM40, CXCL3, CPSF4, RAB21,
HSD17B6, CLDN14, DNAH6, LRRK1, LOC122526780, MMP13, CHRM5, POLI, BPHL, MYL9, PTK2B, GSTM2, TSNAXIP1, SPATA7, RBM6, MPC2, CRELD2, CA4, TRIM13, PLAAT2, PECR, KCNN3, DNAI4, ARL4C, IQSEC2,
TEX15, MYO3A, SUPV3L1, SLC6A12, LRIG2, DNAJC17, PTGIR, EDN1, FOXH1, STAP2, PRKCE, ZBTB3, AMT, JCAD, KIF26B, OR10J1, TMEM143, RFX3, HTR3B, SSTR2, TEK, CETN1, GPR21, AIPL1, PHKG2,
SCN3A, FGF4, ARMCX4, HYOU1, CCN5, RAP1GAP, CLEC4M, TSPO2, LIN37, ARHGEF2, KCNA10, LIN28A, GRIN2A, NDST3, CLIP3, FBXL12, NPY4R2, SSBP3, IL22, CCDC33, KCNA1, FBXL7, JHY, LOXL1, IFFO1,
KRT83, MUC1, SLC8A2, CPLX3, FAM246A, UNC5B, H2BC3, ADTRP, NYX, ZIC3, EMX1, ZNF682, ACVRL1, FRMPD4, CDK3, IFNW1, ZNF154, CD207, SLC17A2, CAPN11, TCEANC2, UVRAG, CERK, BMP4, H2BC17,
NANOG, GPR85, INHBC, H2BC11, KHDRBS2, GABRA4, GRM5, ANGPTL2, HTRA1, CUX2, IFNAR1, PRDM14, IFT54, FGF22, NEUROD1, LYZL6, ADAM11, GRIN2B, TGFB3, TRHR, IGFBP5, SCRN1, ZNF34, ASGR2, ZNF273,
KRT32, ASPN, CHKB, CBFA2T3, SCN2A, EML1, SLC9A3, PDE6H, OR1E1, A4GNT, DFFA, ZC4H2, KCNE2, CD177, ESM1, TAS2R4, FST, SALL2, ADCY2, RASA4B, FUT1, EMSY, ZNF74, TSPAN7, CAMKV,
IL1RAPL2, PRAMEF13, BUB1B, TRAM2, CFAP69, MS4A2, SMNDC1, FSHR, H2AC7, MOCS1, CA5B, IAPP, BMP10, GLI2, COLEC10, CCR2, TRHDE, DYNC2H1, P2RY4, NXF3, NME8, GRM6, NMBR, H1-2, SCAI,
ANGPTL8, MMP2, NOPCHAP1, GPATCH2L, GSTM4, WRNIP1, RUSC2, FETUB, AANAT, HLA-DMA, TAS2R1, ANO2, NFKBIE, GRK3, GPER1, SARM1, ZNF804A, OMD, PAX1, SORCS3, ZNF701, SMIM41, CAPN9, CCDC177, THPO,
DNAAF8, GBA3, DNAH2, SLC2A11, KALRN, WNT3, IL4R, NDUFAF5, ANKRD37, TREML2, CLEC5A, TESK1, PRDM9, HTR6, OR2W1, EFR3B, NECAB2, ZNF221, PWWP3A, CHN1, GNAT1, DOC2A, TDRD12, RHEX, DAO,
FRMD1, PGM5, ADAMTS5, ZNF415, GPR50, RBPJL, STON1, NHEJ1, NTNG2, FGF16, CSPP1, FRY, ZNRF2, G6PC2, CCNH, NANOS3, CACNA1C, PAX4, ERBB4, KMT2D, MROH7, ZPBP, PDHA2, PPM1E, AMELY,
NOP53, CA7, HOXC5, CRHBP, GPLD1, TAF6L, SLC5A2, EFCAB6, TULP2, PCDHB8, TCF7L1, ZNF235, CHST1, TAF1C, FGF23, CRYBA4, HTR1E, CASS4, VENTX, SULF1, FEZF2, ZNF331, AJAP1, SLC6A16, GCGR,
KRTAP2-3, PCDHA9, MXRA5, DNMT3A, ADAMTS6, NANOS1, ONECUT2, GRPR, FAABTP, KRT12, NPVF, TSPAN2, CNNM2, MMP1, ZNF550, SLC4A5, TBX6, NCAPD2, SRY, PDE12, ZNF749, SLC6A3, MIMS2, DHX35, ATP8B2,
PLSCR1, PACS1, CYSLTR2, CD1B, LRRC15, IFT22, C5, CRYGA, NHLH1, PRH1-TAS2R14, C2CD2L, KRTAP5-3, KCNQ3, ZNF254, AGTR2, FGF5, PRKCQ, ACVR2B, ARHGAP22, GPR176, WNT6, RDH16, NFATC4, MC5R, SYN1,
OMP, LGR5, JAK2, GRK5, ZNF440, CLXN, IMPG2, ZNF688, SOX2, PPOX, SSTR1, ENTREP2, NPAP1, ADAM30, SLC17A4, SIGLEC6, CHST4, PTGDR2, GHRH, OTOR, PTPRT, PALM, NPRL2, PHC1, ZNF500,
PPP6R2, ADH1A, ARHGAP28, VTCN1, ARHGEF26, FRMPD1, CA5A, AP4E1, RIPPLY3, PRSS16, ITIH4, SPIN2A, ZNF93, FGD2, GHSR, ARID3B, ASGR1, NR0B2, NOTCH4, ZNF257, CEP164, PRKG1, PLPPR4, LINC02854, OR2C1,
UCP1, RNF25, OR12D3, SUGCT, COPZ2, SYP, ARPIN-AP3S2, SPRED2, PPEF1, ST7L, NGRN, ART4, ZC3H12A, PEX5L, NHLRC1, GABRG3, ABCA1, ADCYAP1R1, STK38L, BDKRB1, ANXA9, DHRS2, CRYGB, AIFM2, MKRN3,
CRYZL1, PDE1C, IL26, CLDN8, IFT140, CEACAM4, BNC2, RFX4, USH2A, PLEKHO1, CNGA1, ADCYAP1, ELMO1, KIAA0408, AKAP5, GNG13, TAS2R10, GUCY2F, ERN1, GNB3, KRTAP1-3, IL25, CYP2C19, ICAM5, ZNF197,
CBX7, CYLC2, ISYNA1, KIF24, OR11A1, NTN1, COL19A1, ROBO3, RNF17, PPP1R13B, TBC1D17, OR10H3, ZNF816, ARMCX1, EMC10, RPGRIP1, C5AR2, CIITA, SLC9A2, CHRM2, SLC6A5, CMC4, PPIL6, KRT37, KATNIP,
SNAPC4, GOLGA6B, CCL15, TRIM10, MRLN, DGKI, BRDT, INSRR, COL8A2, NUDT11, CIBAR1, PCDHGA11, PCDHB1, OR7E24, ARSA, IL13, TIGD6, CNKSR2, NRXN3, PLA2G7, SLC18A1, APOL5, CFAP43, KERA, MAGEC3,
POU6F2, KCNB1, EXOC6B, OR2H1, CPNE2, THRB, SLC16A2, ZNF85, SHISAL1, TEX13A, RFPL1, ZFR2, APOA2, ZXDB, CEP41, ALAS1, LGALS13, DIPK1A, ABCF1, DRC3, MPPED1, TMEM8B, CCDC57, RRH, ZNF407,
ZFP2, VIPR1, PLA2G2F, OTUD7B, PTPRK, TEX12, GPR75, SGF29, TCEA2, GJD2, GABRQ, SIRT1, TACR3, E2F2, IFNA10, CDKL1, CCDC71, HHLA1, RFPL3, ST8SIA3, TCP10L, MSH4, BRS3, EFNB3, MGAM2,
KCNB2, TREH, ZNF141, SPAM1, TTLL1, C2CD3, GRIK4, CEP162, ATOH1, ADAM2, ZNF780B, CD74, GGTLC1, DGKB, SAGE1, ADAM18, SCAMP5, WNT2, SIX6, KRT35, CRIPTO3, DLGAP2, SPATA17, MICAL3, SLC2A4,
OR1A2, MS4A5, B3GALT1, RCBTB2, GRK4, ZNF345, ITIH1, IFNA5, CD1E, ACOT13, SV2A, EPHB1, FGFR2, FTCD, CASP10, LOC102725023, PTPN21, ZNF613, APOB, ARHGEF9, BTG4, RNF125, CFAP44, SLC39A2, NCR1,
CDH9, NIPSNAP3B, OR1A1, RHBDL1, THOC1, AQP8, CRISP3, FGF18, SCN3B, OR2S2, TAS2R8, WDR46, PTPRN, PPP4R4, OPN1MW3, TMC7, CISD1, NXPH4, HPSE2, SOX18, PIK3CA, CCDC121, ZNF75D, BMP15, HTR1B,
ACTL6B, TAS2R7, KCNMA1, IL9, DNAH7, DNAJC22, TSHR, SGCD, KIR3DL1, PBOV1, NXPH3, CCR8, CFAP68, CLEC10A, USP29, SIRT4, LINC02210-CRHR1, LPA, ZNF507, ACR, TRIM46, RASGRF1, RASL10A, MOK, TNFRSF17,
LEFTY1, TP73, TAS2R3, ZNF514, SLC34A1, ENTPD5, RASAL1, EFHC2, GPR32, POLD3, FN3K, SOX14, OR1G1, TAS2R9, SLC66A3, CT55, LUZP4, GLRA3, ERCC4, PCDHA6, ZHX3, TAB1, PLA2G1B, HCRTR1, SLC1A7,
COL6A1, IFNA8, ZNF253, GATA6, DLEC1, PCDHGB5, EYA3, PRMT8, SPACA1, PNLIPRP1, KIAA1549L, TAS2R13, THSD4, SLC1A6, SLC5A4, TMEM158, BBS9, ZNF589, IL1B, FGL2, SNX13, TRPA1, GNRHR, LCN1, EIF2B4,
TRPC6, RRS1, ZXDA, SH2D3C, IFT38, CYP17A1, POLR3C, GABRG2, CCDC82, GID4, KRTAP9-9, OR2J3, SEC14L5, ZNF549, GNAT2, ZNF559-ZNF177, ZNF155, SART1, DRD5, TBX1, CAB39L, SEMA4A, TAS2R16, C8G, HABP2,
GRID2, PELI1, STX4, BEST2, HESX1, EML3, UNC13A, REG1A, PRKG2, PEDS1, IFNA1, ZNF280B, GRIK3, BTNL2, H3C7, SLC30A4, OR7C1, TRPC7, CDH22, VEGFA, HEPH, CALCR, KCNH6, HOXC4, DNAI7,
H2AC11, SYN3, HAO1, HOXD12, CALM3, MAN1A1, VN1R1, INA, ETV3, VPS50, SWAP70, PRKX, PROZ, PDE5A, OVGP1, CD83, OCM2, RIC3, SCG3, ASXL3, MORC1, ADAM21, SYNDIG1, PRIM2, IFNA16,
RAB31, NRL, PKDREJ, ZNF343, ZRSR2, TEP1, HIF3A, BHMT, NTF3, CD101, COQ8B, ARHGEF38, TBXA2R, UPK2, ZNF175, TACR2, TMLHE, PDE6B, GJA9, ABCC1, ZNF492, PLCL1, RAD21L1, OR2B2, PRKACG,
ITGA1, OR1D2, SMG9, ASPHD1, RGSL1, SLC25A30, PRAMEF10, CRYBA2, ILRUN, TBCEL, TNP2, NALF1, PSG11, ST3GAL5, DPP4, TEF, ABCG5, IFNA7, ZNF471, ESS2, APOE, AP3B2, GJB4, KCNAB3, INHBE,
SIGLEC5, ZNF286A, ZBTB39, ZNF81, PARP11, RUNX1T1, RAMP2, CBLN1, AMBN, KCNV2, LOC102724652, ITGB7, NPBWR2, PCDHGA1, MAGIX, UNC5C, PHF1, GCNT4, RING1, ELOA2, ST18, CDH20, GABRA3, GEMIN8, ADAM22,
MYO9A, MCHR1, C8A, KCNC4, FARP2, SHCBP1L, CD80, OR3A1, PTPRB, ENDOU, ZNF225, GPR63, LOC107985101, FSCN3, ARHGAP24, MAGEB3, PGR, IL5, UGT2B10, DCT, KLHL3, ZNF585B, UBQLN3, JUN, GPC1,
PTCD2, RALYL, KCND1, CTRL, IMPG1, GFRA4, SEMG1, CAMK4, CCR3, GJA5, CD200, LGI2, SMPD3, ADAMTS20, CELA2B, ZIM2, MAGI2, TSBP1, AVPR2, RGS11, ZNF586, PTTG2, NACAD, MTNAP1, KCNJ1,
PSMB9, GTPBP10, CDKN2A, CACNG2, FUT9, LOC100996750, MED25, FCRLB, XCR1, CDH12, PREX2, FEV, PROP1, ZNF304, SLC15A3, ZNG1A, HYDIN, CABP2, ITGA8, MSH2, FAM117A, CYP26A1, SSPN, GAGE1, NOL10,
CCL20, PLSCR2, CRX, EFHC1, CRLF2, RFNG, MAPK11, RCVRN, SEMA6B, GRM7, KDM8, RHCE, ALMS1, TNFRSF11A, SNAP29, STEEP1, PGLYRP4, MTNR1A, DNAI1, ACSM3, RGCC, TOP3B, DECR1, MGAT4C, RPS6KA6,
F2RL2, AMBP, CNTLN, SSX1, MZB1, PYHIN1, CABP1, NOX3, UNC93A, PRSS50, B3GALT5, DENND2B, KCNA4, FAM90A1, HCN4, ZNF80, APOBR, MTMR7, MROH9, F9, ZBTB7C, H2AC4, NR6A1, ANP32D, ZNF214,
NEUROD4, ASIC3, ZNF675, AGBL2, SLC6A13, LRRN2, GABRA5, GFM1, MOGAT3, RABEP1, WFDC1, GSTA3, DRD1, KCNJ5, DNAJC28, PDIA2, MYCT1, BLNK, MC3R, REC8, PITPNM3, A1CF, SNTG2, ICAM1, EMILIN2

Decreased expression (1000):
CRTAP, SLC35F2, HOXA5, CTSL, UQCR10, CD81, KIF14, GALE, PLK1, TIMM9, ASCC3, FABP5, LRP10, GDF15, MSMO1, ABCF3, TMEM50A, DDIT4, PUF60, ATP6V0B, BAG3, VAT1, NLRP2B, ARFIP2, FASTKD5,
LYPLA1, P4HA2, DHRS7, UBE3C, VDAC1, SLC25A46, STMN1, IARS2, CDC20, LRPAP1, SDHB, STXBP2, PYGL, PCNA, ANXA7, CLTC, CBR3, BLVRA, INPP1, HDAC2, PCBD1, ILK, CCT5, PCDHB16, LDHD,
YME1L1, FHL2, COPB1, BASP1, CANT1, ARL6IP5, YTHDF2, TSPAN6, CPNE3, PGM1, NCK2, MRPS2, DCK, SACS, SEC61A1, SRPRB, MPZL1, FPGS, POLE2, CD151, MYC, AFG3L2, PTER, TBP, TXLNA,
CCT7, GOLPH3, BACE2, SACM1L, CDC25B, MUL1, AKT1, UBB, SNX6, TEX10, CDK7, DLGAP5, IBTK, ADH5, HMGCS1, PRDX1, ANXA2, SKIC2, SESN1, SKP1, ARPC5L, POLR2L, ADI1, DNAJB1, PGRMC1,
PEF1, SLC30A9, SEMA4D, PTGES, CRK, NT5DC2, JPT1, CCNA2, TSPAN3, CCNB2, CDC123, PSME1, TMED3, MNAT1, NPLOC4, ANXA3, HEATR1, HOXA10-HOXA9, CST3, MICALL1, RAB5IF, NIPSNAP2, PPP1CA, SLC41A3, JTB,
GGNBP2, SDHC, TRPC4AP, DEPDC1, RUVBL1, GLB1, PMPCA, SHOC2, ANO10, SLC22A5, CEBPA, GOLM1, CCT4, NIPSNAP1, MGST2, YTHDF3, TWF2, ADO, NR1D2, HOXA10, BZW1, CASP7, CDPF1, MKRN2, ALDOC,
RAN, MCUR1, PAFAH1B3, LAPTM4B, CAB39, MRPS16, GNG12, PRPS2, RNF4, PPP2R2A, CHPT1, SNX24, FOSL1, VAPA, CAP1, DSG2, ADGRE5, ATMIN, ITFG1, ABCE1, BNIP3, HDAC1, HSPA4L, PHB1, NPC2,
ATP6V1G1, TARS1, CMPK1, RNASE7, ALDH9A1, PRNP, TXNDC9, COASY, IDI1, CD164, ZMPSTE24, SUCLG2, NELFB, UBAP1, TMEM267, TENT5A, SIX1, CIAPIN1, SNX17, UBA3, S100P, EAPP, TFB2M, PPA2, ATP5MC3,
PGAM4, TMEM33, TMEM11, CHL1, UROS, LOC124908558, UBE2E1, CKAP5, DDX46, PRKAG1, OLA1, ECHS1, PLIN3, KIF20A, SERPINB6, UQCC1, PJA2, PITRM1, STXBP1, PCMT1, SASH3, TSPAN13, ACSL1, ALDH1A3, CCNI,
RPS6KA1, MVP, BLCAP, PEBP1, CDIPT, URM1, TRIAP1, TUBB6, IL18, S100A11, XPO1, WDR43, GALNT11, MRPS7, SAV1, MTMR6, GIPC1, ZNF207, EIF3I, DHX15, GAPVD1, SPTLC1, B4GAT1, DPY19L4, PPIE,
COQ3, TEFM, MT1X, RNMT, LACTB2, BUD23, ADGRG2, VPS4A, ALDH3A1, CH25H, TACC3, GRSF1, ZBTB11, IARS1, COQ2, ODAM, TARBP1, HOMER1, TECR, XPO6, PPP1R26, SCYL3, CAPN7, FOXC1, POLR1A,
LGALS3BP, TRAPPC3, CMTM6, OXR1, CAPZB, CDC42SE1, CHEK2, RETREG3, CDK1, SLIRP, COX5A, CLOCK, ALDH18A1, GGH, IST1, NFIL3, BIRC5, TSPAN14, G3BP1, KRT10, P4HTM, TOP2A, ADAM15, LRRC59, USP33,
SET, CASP3, PSMD14, NPY, PIGT, PRMT5, PTDSS1, RNPEP, TMCO1, ASAH1, LOC112694756, NHP2, ASF1B, SSNA1, NUP133, HSD17B12, CSTF3, CAPNS1, CBR1, DYNLRB1, BCL7B, NPR2, TMEM87A, PM20D1, TMEM9B,
WDR1, ATP1B1, BST2, ATP5MC1, ATG9A, CDCA4, PSMD10, EPRS1, CENPA, RPN1, CTPS1, RPRD2, ETFB, HERC6, LBR, IGF2R, MAGED1, COPZ1, TMEM165, NAE1, TOP2B, VPS35, SKAP2, NSMF, STUB1,
SNRPB, SKIC8, SNUPN, RPS4Y1, MOAP1, ACTR10, KIAA0232, SF3A1, PSMB8, RPS27L, CTSG, NME4, PSMD8, RBM23, CCL19, VPS26A, TCN1, PCCB, TSEN2, CAPZA1, PRKCZ, CDK6, ORMDL2, DENR, HMMR,
EDF1, NRBF2, TRIM32, PRPF4, SEC13, KAT7, RCN1, FSTL3, B2M, NEDD8, COMMD3-BMI1, AP2M1, ASAP1, DTYMK, TSKU, RTRAF, IFRD2, STOM, TSPYL1, ELOVL6, EIF3B, SUPT16H, EMC8, MELK, MARCHF7,
PARP4, PPARG, ATP6V0C, LRBA, SEC16A, TPD52L1, GZMK, POLR2B, ARPC5, YTHDC1, ZDHHC18, PRELID3B, SERBP1, KRR1, GSK3B, SF3B3, LTBR, ATP13A2, SDCBP, CCNC, TRIM28, LAMA2, ZZZ3, UBE2NL, MALT1,
FKBP3, PALS1, NDUFA8, KDELR2, TCIM, COX6B1, DMAC2L, NCOA4, LSM4, GSTP1, SULT2B1, MRPL23, TMBIM6, TSC22D1, PLS1, MRPS30, CKAP2, TAC4, SKIC3, MICU2, RPS6KA3, GNAI2, MRFAP1L1, SRP54, VPS4B,
UFM1, AAR2, RARRES1, MRPL3, STK25, PISD, UQCRFS1, PRUNE1, SCML1, USF2, DDB2, NIP7, DIAPH1, DUS1L, TSPO, MEMO1, TSC22D4, LAMP2, RHOF, RBM14-RBM4, SRP72, TSNAX, CAPZA2, TTK, TSPAN8,
BLMH, USP8, PBK, DEAF1, PLAC8, TGFBR2, LAMC1, MCM9, LXN, IFITM2, RLIG1, NNT, SLC35B1, MEOX2, TXNRD1, GAA, LDLRAP1, OGFRL1, SEC23A, TRIP6, RAB4A, ZDHHC24, IMPDH1, BTN3A2, CNIH1,
HNRNPK, MRPL17, ATP1A4, CCT3, LAGE3, HADH, PPIC, PSMB7, CSE1L, RTCB, BHLHE40, TNFRSF10B, NECAB3, SLC35A3, RDH11, TUFM, MAPKAPK3, RPN2, ANP32B, CTAGE8, MTUS1, RBMS1, TIMP4, CDCA3, SNX3,
ZDHHC6, PHYH, PHC2, SLC52A2, ATP5IF1, TMEM222, MAP4K4, GYS1, MT2A, FRAT2, FOXJ3, DCTD, LDHA, IGFBP6, GTPBP8, PTGDS, CD59, SAR1B, EIF4EBP1, HLA-DRB4, HNRNPH2, SUMF2, SARAF, C2CD5, HSDL2,
JMJD6, NIT2, SOAT1, ARF1, NINJ1, EIF4G1, AKAP10, TIMM13, SLC16A4, BRD3, USP14, GOLT1B, PDCD5, TMSB4X, IMPA1, EIF1AY, IL13RA2, TSG101, PPCS, ARFGAP2, DERA, APPL1, ITGAE, MRPL12, HTATIP2,
GNB2, TMEM147, HOXA7, ADIPOR1, KIF5B, CDKN3, SHCBP1, SNRPE, RAI1, GMDS, IQGAP2, CD320, KARS1, SREBF1, RFK, EIF6, GFUS, QDPR, WSB2, ANXA5, PIGH, CYFIP1, TM9SF1, EXD2, TIMP1,
RCC1L, NAA35, ACSF2, CCL21, TMX1, NUP98, UQCRQ, ACTG1, CTSC, SH3D19, CALCOCO2, HSPA14, PCTP, MAP7D1, DHX29, COX8A, MTDH, FUCA1, UBE2K, GPD1L, ZBTB38, CREG1, RETREG1, OXSM, NAV3,
ACSL3, INTS6, CMC2, ACTN4, CLIP4, NPTN, AMDHD2, SGPL1, WDR82, SLC19A2, ACTN1, LOC128966597, SEH1L, MIS12, ELOVL1, SRFBP1, CASK, EMC6, RHOA, MS4A4A, SORD, SPX, DCTN3, PYROXD1, RNF167,
ECD, ARF5, ZMAT3, EEIG1, POMZP3, LIMA1, ARHGAP12, COX7A2, FAM53C, CKS2, PPP1R8, CARM1, PRKAR1A, UBP1, TUBB4B, WDR37, TLCD3A, GNB1, GMFB, SIPA1, CTDSP1, DOLK, LPGAT1, CNOT7, SUB1,
PMF1-BGLAP, PTOV1, SIRAL2, ZWILCH, CHMP1A, ATP6V0E1, KIF23, HINT1, PRSS8, OAT, RABGEF1, S100A2, ARL6IP4, DLAT, FBLN5, FBXO34, CEP76, SIGIRR, CNPY2, ARGLU1, FBXL4, TRIOBP, PPP2CA, SCAF8, TAB2,
SIRT2, PFDN1, ISCA1, YARS1, ELOF1, PRMT3, PTBP1, WWTR1, ABHD2, RSAD1, RAD23B, SLCO1B3, NEK7, H2AZ1, MIA, SLC38A6, MRPS33, EXOC1, DPH2, NUCKS1, F13A1, RBM47, FXYD5, NUBPL, KDM5D,
REEP5, KRT7, SRSF2, YWHAB, EIF4EBP3, TFB1M, SPTSSA, ETV1, KDM1A, RFC2, GDE1, FSTL1, TPX2, CDK4, GRINA, GRPEL1, SMG8, NANS, AKTIP, DEK, NACC2, PSMD3, PPP4R1, ARF4, GSTK1,
HEBP1, ANP32E, TRAK2, EIF4E, BECN1, FLOT2, MOB4, SEL1L3, TMED1, BAD, TMBIM4, SRSF9, RNF220, SIAH2, TRIM16, RYR1, RAB5A, ALG5, RNPS1, PUM1, FTL, ACTR6, CAPRIN1, RNF11, COA3,
TRIP13, DDX54, TMOD3, PTPN12, IDE, AKR7A2, ASDURF, CALU, ANKRD17, SMC5, NAP1L4, KANSL1, DYNLT3, ISCU, SLC25A4, PLEKHB2, PFKP, INTS3, YWHAQ, SERPINB1, VKORC1, GNPDA1, PLGRKT, TRAM1, HNRNPDL,
ORC6, DDX6, SPOP, SLC25A36, TOMM6, XPNPEP1, MRPS35, F2R, LRRC8E, THAP11, BCLAF1, PIK3R1, SNAPC1, URI1, DAG1, TAGLN2, SLTM, PIAS3, RALGDS, TNPO1, PA2G4, UQCRC1, TUBA4A, SOX15, MRPL58,
PINK1, BNIP2, PAIP1, SELL, GOLGA4, PMP2, CTSW, ERH, ARPC1A, DNM1L, LRRC20, ALG3, PFAS, SRPX, GOLGA7, PNPO, APOBEC3A_B, GGCT, ARHGAP10, ABITRAM, TNFAIP8, CTR9, SRRD, SSH3, CHIC2,
KEAP1, GAMT, HEATR3, DEXI, NMI, GCSH, TDRD7, RPS26, SLC25A11, MYDGF, RPL36, TOMM20, RPH3AL, OSBPL8, CCR7, RRAGA, PITPNM1, HOXC6, VCP, SLC16A3, ST6GALNAC2, EIF2S1, GOLPH3L, AKAP8, PPID,
KPNA3, PTPN20, PSMA4, IDH3A, BTBD1, PSMB5, MIDEAS, FKBP14, TIMM17A, SLC3A2, BCL11B, LARP4, SLC75A1, SGCB, ZNHIT3, HAUS4, ADCY8, MAT2A, SLC27A2, ADIPOR2, GZMM, RETSAT, ABTB2, EIF4G3, TMEM59,
NOL8, PSMD5, POMP, MOGAT1, ARMCX6, BAZ1A, NPC1, FASN, MRPS18B, PDCD6, MRPS27, PTS, ARPC1B, CXCL6, ANAPC5, CKS1B, SLC35H1, PROS1, CTDNEP1, RACGAP1, IPPK, ACKR1, BIRC2, ATP5F1C, FLRT2,
CORO7-PAM16, HACD2, GTF2E1, SPDL1, ETNK1, CBX3, MYO5C, AOPEP, CDC42, KLC1, HOMER2, GRB14, MSL1, COMMD8, CCL18, POLR2M, CXCL13, DCPH1, ATP6AP1, CBFB, TGFBI, TOM1L1, ARL6IP1, CERS2, TMEM248,
MZT2B, BMAL1, ICMT, HNRNPR, IMPDH2, TP53, HARS1, PDZD8, SREK1, STAMBP, GCNT1, NUP205, MAGED2, ENTPD4, ECI2, EIF2B5, MAEA, IL1RAP, ARL8B, FASTKD3, TERF2IP, PRKACB, PXMP2, CDKN2D, ECPAS,
NDN, ADGRG6, ALDH3B1, WDR83OS, SCGB1D1, AKR1B10, RPL36AL, DNTTIP2, PPP2R3C, ARL5A, MARCKSL1, TRMT5, GALNT15, TNFRSF1A, IFITM3, PRPF39, CALML5, GOT2, NME2, PSMB6, SPCS1, ATP6V0E2, MPPE1, SLC39A4, DCAF6

Gene list: CRCGN016_MCF10A.WT.HP_24H:N14
malachite green oxalate 33.27 um perturbation at 24 h in MCF10A.WT.HP (Carcinogenome)
